Organism: Homo sapiens
Source: Enrichr library LINCS L1000 Chem Pert
Set type: genes differentially expressed after treatment with a drug or compound
Resource: https://clue.io/

Up-regulated or higher (66):
- DICER1 (dicer 1, ribonuclease III)
- CFH (complement factor H)
- FOXC2 (forkhead box C2)
- MAGOHB (mago homolog B, exon junction complex subunit)
- BSPRY (B-box and SPRY domain containing)
- HSP90B1 (heat shock protein 90 beta family member 1)
- OAS1 (2'-5'-oligoadenylate synthetase 1)
- TCF20 (transcription factor 20)
- ESR1 (estrogen receptor 1)
- EPS15 (epidermal growth factor receptor pathway substrate 15)
- APOE (apolipoprotein E)
- FLJ42627 (uncharacterized LOC645644)
- NREP (neuronal regeneration related protein)
- EP300 (EP300 lysine acetyltransferase)
- TCERG1 (transcription elongation regulator 1)
- UBQLN2 (ubiquilin 2)
- TRAM2 (translocation associated membrane protein 2)
- RHOV (ras homolog family member V)
- C6orf62 (chromosome 6 open reading frame 62)
- NR0B2 (nuclear receptor subfamily 0 group B member 2)
- KIAA0319 (KIAA0319)
- SMNDC1 (survival motor neuron domain containing 1)
- CDHR1 (cadherin related family member 1)
- ADH5 (alcohol dehydrogenase 5 (class III), chi polypeptide)
- NR0B1 (nuclear receptor subfamily 0 group B member 1)
- PHGDH (phosphoglycerate dehydrogenase)
- MELK (maternal embryonic leucine zipper kinase)
- IGHM (immunoglobulin heavy constant mu)
- HSPH1 (heat shock protein family H (Hsp110) member 1)
- IL16 (interleukin 16)
- UBE2C (ubiquitin conjugating enzyme E2 C)
- DAP (death associated protein)
- SYTL2 (synaptotagmin like 2)
- KANSL2 (KAT8 regulatory NSL complex subunit 2)
- CALM3 (calmodulin 3)
- RNF34 (ring finger protein 34)
- RGS9 (regulator of G protein signaling 9)
- INVS (inversin)
- ACTL7A (actin like 7A)
- CCR6 (C-C motif chemokine receptor 6)
- CCDC59 (coiled-coil domain containing 59)
- ITPK1 (inositol-tetrakisphosphate 1-kinase)
- KIF18B (kinesin family member 18B)
- SYNGR3 (synaptogyrin 3)
- CCR3 (C-C motif chemokine receptor 3)
- P4HA2 (prolyl 4-hydroxylase subunit alpha 2)
- LIMCH1 (LIM and calponin homology domains 1)
- LAP3 (leucine aminopeptidase 3)
- ITGB4 (integrin subunit beta 4)
- NR4A3 (nuclear receptor subfamily 4 group A member 3)
- CLN3 (CLN3 lysosomal/endosomal transmembrane protein, battenin)
- RFC5 (replication factor C subunit 5)
- PTK2B (protein tyrosine kinase 2 beta)
- COCH (cochlin)
- ZWINT (ZW10 interacting kinetochore protein)
- PPP2R2D (protein phosphatase 2 regulatory subunit Bdelta)
- DYNC1LI2 (dynein cytoplasmic 1 light intermediate chain 2)
- IGFBP1 (insulin like growth factor binding protein 1)
- TAOK1 (TAO kinase 1)
- AURKA (aurora kinase A)
- ADCYAP1 (adenylate cyclase activating polypeptide 1)
- ELAC2 (elaC ribonuclease Z 2)
- AP2S1 (adaptor related protein complex 2 subunit sigma 1)
- ODR4 (odr-4 GPCR localization factor homolog)
- LONP2 (lon peptidase 2, peroxisomal)
- ALDOB (aldolase, fructose-bisphosphate B)

Down-regulated or lower (39):
- ABCC8 (ATP binding cassette subfamily C member 8)
- ACAD8 (acyl-CoA dehydrogenase family member 8)
- ADM (adrenomedullin)
- AKT1 (AKT serine/threonine kinase 1)
- ANGPT2 (angiopoietin 2)
- ANK2 (ankyrin 2)
- APPBP2 (amyloid beta precursor protein binding protein 2)
- ARHGAP25 (Rho GTPase activating protein 25)
- ASAP3 (ArfGAP with SH3 domain, ankyrin repeat and PH domain 3)
- ASB1 (ankyrin repeat and SOCS box containing 1)
- ATP6V0A2 (ATPase H+ transporting V0 subunit a2)
- ATP6V0C (ATPase H+ transporting V0 subunit c)
- BAIAP3 (BAI1 associated protein 3)
- CACNB1 (calcium voltage-gated channel auxiliary subunit beta 1)
- CCDC33 (coiled-coil domain containing 33)
- CD209 (CD209 molecule)
- CDKN2D (cyclin dependent kinase inhibitor 2D)
- CHIC2 (cysteine rich hydrophobic domain 2)
- CNOT7 (CCR4-NOT transcription complex subunit 7)
- COL10A1 (collagen type X alpha 1 chain)
- COL5A1 (collagen type V alpha 1 chain)
- COPE (coat protein complex I subunit epsilon)
- DAXX (death domain associated protein)
- DCTN1 (dynactin subunit 1)
- EHMT1 (euchromatic histone lysine methyltransferase 1)
- EIF2B3 (eukaryotic translation initiation factor 2B subunit gamma)
- ELMO1 (engulfment and cell motility 1)
- HLA-DMA (major histocompatibility complex, class II, DM alpha)
- HPN (hepsin)
- JADE2 (jade family PHD finger 2)
- LINC01565 (long independently transcribed non-coding RNA 1565)
- LSR (lipolysis stimulated lipoprotein receptor)
- MYL9 (myosin light chain 9)
- NPRL2 (NPR2 like, GATOR1 complex subunit)
- PCM1 (pericentriolar material 1)
- POP4 (POP4 ribonuclease P/MRP subunit)
- PTPN1 (protein tyrosine phosphatase non-receptor type 1)
- STAT5B (signal transducer and activator of transcription 5B)
- ZMYM2 (zinc finger MYM-type containing 2)

Gene set: CPC016 A375 6H-jlk 6-10.0
